Fluphenazine
Homo sapiens, Enrichr library LINCS L1000 Chem Pert Consensus Sigs

Set type: genes differentially expressed after treatment with a drug or compound
Resource: https://maayanlab.cloud/sigcom-lincs/#/Download

Up-regulated or higher (247):
AACS, ABHD2, ACAT2, ACBD3, ACLY, ACSL3, AHNAK2, AKAP12, AKR1B10, ALCAM, ALDH1A3, AMDHD2, ANKRD10, APH1A, ARG1, ARL4C, ARMCX1, ATP2B1, BHLHE40, BMP2, BNIP3L, C2CD2, CALML5, CAPG, CBLB,
CCNG2, CD36, CD52, CD55, CD9, CDC25B, CEBPB, CHI3L1, CHIC2, CHKA, CLDN3, CLN3, CRISPLD2, CRY1, CRYBG1, CSTB, CTNS, CTSA, CTSD, CXCL14, CXCL8, CYP1B1, CYP51A1, DBI, DDIT3,
DDIT4, DHCR24, DHCR7, DNAJB9, DOK5, DPP4, DPYSL2, DUSP4, DUSP5, DYRK3, EBP, EEIG1, EFNB2, EGR3, ELOVL5, EMP1, ENC1, ERG28, EZR, F2RL1, FABP7, FADS1, FADS2, FAM117A, FAR2,
FASN, FDFT1, FDPS, FGFBP1, FOSL1, FOXO3, FTL, G0S2, G6PD, GALNT3, GALNT7, GATM, GEM, GNPDA1, GPNMB, GPR137B, GPX3, HDAC9, HECA, HERPUD1, HEXB, HLA-B, HMGA2, HMGCR, HMGCS1,
HMOX1, HPGD, HSD17B12, HSD17B7, ICAM1, IDH1, IDI1, IFI30, IL13RA2, IL1R1, IL1RN, INHBA, INSIG1, ITPR3, JAG1, JUND, KDM6B, KLF6, KLHL21, KLHL24, KLK10, KLK11, KRT1, KRT14, LAMP1,
LCN2, LDLR, LEF1, LGALS3, LIF, LIPG, LMNA, LPIN1, LRIG1, LRRC32, LSS, LY96, MAB21L2, MAFB, MAP7, MCOLN1, MCUB, MGLL, MNT, MREG, MSMO1, MVD, MYB, MYC, NAV2,
NDFIP1, NEU1, NPC1, NPC2, NPY, NRGN, NRP1, NSDHL, NUPR1, OAT, PANK3, PAPSS2, PDGFA, PDZK1IP1, PEG10, PHLDA1, PHLDA2, PHYH, PIM1, PLA2G15, PLAT, PLEKHM1, PLIN2, PLK2, PLPP3,
PNMA2, PNP, POR, PPP1R15A, PRSS8, PTPRE, PTX3, RALA, RELB, RGS2, RNMT, RRAGC, RRAGD, RUNX1, S100A11, S100A14, S100A6, SC5D, SCD, SCML1, SDCBP, SERPINB2, SERPINE2, SH3BP5, SLC17A5,
SLC19A2, SLC1A4, SLC2A6, SLC7A8, SPAG9, SPINT2, SPP1, SPRY2, SQLE, SQSTM1, SRD5A1, SREBF2, SRPX, STX3, SULT1C2, TACSTD2, TFPI, THBS2, TKT, TM4SF1, TM7SF2, TMEM158, TNC, TNFAIP3, TPP1,
TPSAB1, TPSB2, TRIB1, TRIB2, TRIB3, TSC22D3, TUBA1A, TUBB2A, UAP1L1, UGDH, UPP1, VAT1, VCAM1, VEGFA, VIM, WASHC4, WIPI1, XBP1, XYLT1, ZFP36L1, ZFP36L2, ZMIZ1

Down-regulated or lower (247):
KRT13, SLC25A6, MPHOSPH9, CD2, SERPING1, SPDL1, PVALB, SLAMF7, NELFCD, CCNA2, SLC6A14, UPK1B, CCND2, NVL, SPC25, BAG2, CCNB2, PRR11, POLR3B, ST18, TIA1, RANBP1, PLXNB2, FASTKD1, SMARCA2,
LANCL1, CYC1, CP, PFN2, ICE2, CTSC, GINS1, HLTF, CFH, ANP32A, DENND1B, NFU1, DKK1, ALDH1A1, TSPAN13, FLNC, ABCG1, ADSL, LUC7L3, STEAP1, FHOD3, FKBP11, XCL1, DDHD2, DST,
TMEM14A, PON2, CNP, CDC45, CYTL1, XAF1, TBC1D2B, MRPS27, BTBD3, RGCC, VRK2, RMDN1, NDRG2, LY6E, IDO1, KRT7, ZDHHC17, PSG5, ERGIC3, MYO5C, PIGP, TOMM22, C3, CCL4, TYMS,
SERPINA5, ZMYND8, PRF1, PURA, GZMB, WNT5A, APOBEC3G, CDKN2C, OGFOD3, LAMB1, HMGN3, EFEMP1, VAPB, CXCL9, HOXA10, PPP1R1A, HSPA8, KIF23, RBMX, RELN, MBNL2, AMIGO2, SMC1A, ZBTB20, CYP24A1,
TXNDC15, PARL, ZNF536, GZMA, PSMA5, ERAP2, GGH, CAMK2N1, PCLAF, BCAS1, GPX2, PRIM1, COL4A6, KLRK1, KLHL23, LGR5, PDE10A, VDAC3, GOLGA8A, PNN, LUM, BCHE, GNLY, SKP2, RAD51C,
MRPL40, TCAF1, IFNG, PHKB, MLLT11, MRPS28, PUDP, NIF3L1, DDX17, APOL1, SAXO6, GBP1, TMEM168, MECOM, LGALS3BP, BMPR1A, ZWINT, TCIM, ID3, FAXDC2, SGCB, CCL8, SNAPC5, MYCBP, RRM2,
ADAM28, DMD, GTPBP8, DEK, MYBL1, RXYLT1, MAGEA3, DIDO1, CCR5, AMOTL2, ADAMTSL3, MXRA5, DHFR, C2CD5, SNX10, COMT, UCKL1, IFT25, TMEM176B, LIMK2, RDX, GPR171, KNTC1, TESC, FADD,
TP53I3, GIMAP4, DLD, PTGER3, NCAM1, TCF12, KIF18B, SESN1, TMPO, CCNE2, ABL1, PSRC1, ANKMY2, SHCBP1, NEK7, STIMATE, PLK1, GZMH, FILIP1L, STX16, PDLIM1, COL4A5, MYRF, RPS6KA5, ID1,
NETO2, PRPS1, TXNIP, UGT2B17, PDE4D, FANCL, CCL5, APOO, HLA-DMB, DNAJC12, GZMK, NDUFB5, S100B, FAS, ECI2, PRAME, CD96, HOXB7, MT1M, CDC7, CADM1, ACSL5, RAD54B, CGA, NMT1,
PTCH1, MAP2K6, NRN1, ISLR, TLE2, NDUFB2, SLC2A4RG, ADIRF, EHBP1, MSL1, SPATA20, BTG2, NAXD, COQ9, TRMT13, BTG3, VAMP5, PEX2, P2RY14, PRKACB, PBLD, PMS1
